Hydrocortisone-56 mg/kg in Corn Oil-Rat-Heart-1d
Rattus norvegicus, Enrichr library DrugMatrix

Set type: genes differentially expressed in rat or human cells and tissues after a compound
Resource: https://ntp.niehs.nih.gov/drugmatrix/

Up-regulated or higher (327):
Acadl, Acot13, Acox1, Acss2, Acta1, Adamts1, Adgrf5, Adh1c, Adprhl1, Adra1b, Agl, Agrn, Aifm1, Akr1c14, Alb, Anp32e, Anxa5, Apoc1, Apoe, Apol9a, Aqp7, Araf, Arid2, Arl6ip5, Ascc3,
Atad1, Atp5f1a, Atp5mc1, Atp5mc2, Atp5mc3, Atp5pb, Atp6v1f, Baat, Bach1, Baiap2, Bfar, Bhlhe41, Bles03, C17h6orf62-ps1, C1h19orf12, C1qa, C1qb, C1qbp, C1qc, C20h6orf136, Capn15, Card19, Casq2, Cavin1, Ccl6,
Ccng1, Cd36, Cd63, Cdip1, Cdkn1a, Cebpd, Chpt1, Chrna1, Chst10, Ciapin1, Cidea, Cisd1, Ckm, Clcn1, Clic5, Cmpk2, Cmtr1, Cox7a2l, Cox8b, Cpt1b, Cs, Csrp3, Ctsd, Ctss, Cxcl10,
Cycs, Cyp2e1, Cyp4b1, Dapk1, Dnpep, Dram2, Dsp, Dusp7, Echs1, Eci3, Ehd1, Eif5, Eln, Enc1, Ezr, Faap24, Fam162a, Fcgrt, Fgl2, Fh, Fhl1, Fitm2, Fkbp5, Folr1, Foxa3,
Fxyd2, Gadd45a, Gal, Gatad2b, Gbp2, Gclc, Gda, Gfpt2, Ghdc, Glod5, Gmpr, Gpihbp1, Gpnmb, Gpsm1, Gpx3, Gsta2, Gstp1, Hacd2, Hal, Hand1, Hao2, Helz2, Herpud1, Hipk2, HIST1H4B,
Hk1, Hmga2, Hp, Hrg, Hspb6, Hspb7, Idh3a, Idh3g, Ifit1, Ifit2, Ifit3, Igfbp6, Inhbe, Irf1, Irf7, Irf9, Isca1, Isoc2b, Ivns1abp, Kcna2, Kcnk3, Khk, Larp4b, Ldha, Lgals3bp,
Lmcd1, Lmod2, LOC100910973, LOC120101643, LOC120102456, LOC690109, Lrg1, Lrp1, Lrpprc, Lypla1, Lyve1, Mcrip2, Mdh1, Mfge8, Mgat3, Mgp, Mlip, Mllt6, Mlycd, Mrfap1, Mrpl30, Mrpl42, Mrpl53, Mrps18b, Mrps27,
Mrps5, Mtch2, Mtus1, Myl3, Mylk3, Napa, Ndrg1, Ndrg4, Ndufa10l1, Ndufa3, Ndufs2, Ndufs7, Nexn, Nisch, Nnt, Nptxr, Oas1b, Oas1k, Oasl, Orm1, Oxa1l, P4ha2, Pabir1, Parp14, Parp9,
Pcca, Pck1, Pdk2, Pdk4, Pdlim3, Pdrg1, Pfdn1, Pfkm, Pgam1, Pgap6, Pgk1, Pgm1, Plat, Plbd1, Pld2, Plin3, Pln, Pnpla2, Pnpt1, Popdc2, Ppfibp1, Ppif, Ppp1cb, Ppp1cc, Ppp1r18,
Ppp2r1b, Prdx2, Prodh1, Prph, Psma1, Psma6, Psmb10, Psmb7, Psmb9, Psmd2, Psmd6, Tep1, Ptgds, Ptgr2, Ptpn11, Pts, Pttg1ip, Rab11b, Ramp2, Rbpms2, Rere, RGD1309362, RGD1565889, Rheb, Rhot1,
Rin2, Rnase4, Rnf10, Rnf114, Rpl23, Rpl29, Rpl6, Rraga, Rsad2, Samd9, Samm50, Scp2, Sec31a, Selenop, Serpina3c, Serpina3n, Serping1, Shisa5, Slc16a1, Slc25a20, Slc25a3, Slc2a4, Slc35f5, Slc4a3, Slc6a18,
Smad5, Snx2, Sorbs1, Sorbs2, Xdh, Sp110, Spats2l, Sptbn1, Srrm2, Srsf5, Stat1, Stat2, Stat3, Sts, Suclg1, Sult1a1, Dst, Swi5, Tacr1, Tcp11l2, Tdrd7, Tfam, Tfrc, Tgm2, Thada,
Timm23, Timp4, Tjp1, Tmbim6, Tmem50b, Tmt1a, Tnfrsf12a, Tnfsf12, Tnni3k, Tns1, Tpd52l1, Trim5, Trir, Trnt1, Ttn, Txnip, Ube2l6, Ubqln4, Ucp2, Unc119, Unc5a, Upp1, Uqcc1, Usp18, Vps51,
Zfand6, Zfp36

Down-regulated or lower (273):
Abcc1, Acaa2, Acadm, Acadvl, Adi1, Akr1a1, Akt1, Anapc11, Ankrd10, Anxa1, Ap1s2, Apln, Arf4, Arhgap21, Arl2bp, Atp2b1, Atp5f1c, Atp6v0e2, Babam2, Bcas2, Bola1, Bri3, Bsg, Btbd1, C18h18orf32,
Cacna2d1, Calm2, Calm3, Camk2g, Cav1, Cavin3, Ccdc141, Cd74, Cdc42, Cdh13, Cdk19, Cdv3l1, Cfl1, Chchd3, Churc1, Clic2, Clu, Cog2, Col14a1, Col4a5, Col5a1, Col6a1, Col6a3, Cops4, Cox5a,
Cox6a2, Cox7b, Cpne3, Cryab, Csde1, Cstb, Ctnnal1, Cul3, Cxcl12, Cxxc5, Cyb5a, Dcn, Ddi2, Decr1, Dhrs7c, Dlc1, Dmac1, Dnajc9, Dusp3, Dync1li2, Dynll1, Dyrk2, Efnb3, Efr3a, Ehd2,
Ehd4, Eif2b4, Eif5b-ps1, Fbln5, Fbxw5, Fkbp1a, Flna, Fmc1, Fmnl3, Fndc1, Galnt2, Gask1b, Gja1, Got2, Hadh, Hadhb, Hhatl, Hmgb1, Hmgn1, Hnrnpk, Hprt1, Hrc, Hspa8, Htra1, Htra3,
Ibsp, Id3, Igfbp5, Ikzf5, Inpp5a, Irf2bpl, Itm2c, Kdelr2, Kgd4, Klf6, Kmt2b, Kmt5a, Lamb1, Lamtor2, Ldhb, Lgals1, Lgalsl, Lix1l, Loxl1, Ltap1, Ltbp4, Luc7l2, Lum, Maf1, Map4k3,
Marchf6, Marcks, Mef2a, Mfap5, Mgat4b, Mmp15, Mpc1, Mrpl18, Mrpl27, Mrpl45, Mrps31, Myadm, Mybpc3, Ndufa5, Ndufb5, Ndufb7, Ndufb8, Ndufv2, Nek7, Nfib, Nid2, Nme2, Nomo1, Npm1, Nrep,
Obscn, Ola1, Ostf1, P4hb, Pacc1, Palm2akap2, Paqr6, Pcbp1, Pccb, Pcolce, Pcsk6, Pecr, Penk, Phb2, Phospho1, Plbd2, Plcg1, Plpp7, Plxnd1, Postn, Ppp1r14c, Ppp3ca, Prkar1a, Prkd3, Prr14,
Psma4, Psmb3, Psmc2, Psme1, Pxdn, Rbbp7, Rbp1, Rcn3, Retsat, RGD1561181, RGD1563521, Rhoa, Rhoc, Rnaset2, Rnpep, Rpl10, Rpl10a, Rpl12, Rpl32, Rpl39, Rps10, Rps11, Rps15, Rps17, Rps19,
Rps20, Rps3a, Rps6, Rps8, Rsrc2, RT1-Da, S100a16, Sdcbp, Sdhb, Selenof, Selenow, Septin2, Serbp1, Sert1, Sgcb, Sh3bgr, Slc38a2, Snrpel1, Sox18, Sparc, Sparcl1, Spop, Src, St3gal5, St3gal6,
Stk10, Sub1, Sult1e1, Tagln2, Tarbp2, Tbca, Tcf4, Timm10, Timm13, Tmcc2, Tmed7, Tmed9, Tmem126a, Tmem263, Tmem38a, Tmem65, Tmod1, Tnni3, Tpm4, Tppp3, Tpt1, Trappc2l, Trim35, Tsc22d4, Tsen34,
Tspan3, Tuba1b, Tubb4b, Tubb5, Txlnb, Tyrobp, Uap1l1, Ube2b, Ubxn6, Uqcrc2, Uqcrh, Urgcp, Urod, Use1, Vdac3, Vegfa, Vim, Wdr1, Wls, Xirp1, Xpo7, Ywhah, Zeb1
